Experiment: NFYC KD HUMAN GSE50588 CREEDSID GENE 2822 UP
Species: Homo sapiens
Database: ChEA3 benchmark signatures
Content: genes that go up after a single transcription factor is knocked out, knocked down or overexpressed (GEO study)

Genes (283):
ABCC4 ABLIM1 ACSL1 ACTA2 AKNA ALOX5AP ALS2 ANKRD37 AOC1 ARFGEF1 ARID1A ARID3A ARID5B AS3MT ATG2A ATXN1 AURKAIP1 AUTS2 BCAT2 BCHE BCO1 BLK BLOC1S4 BNIP3L BTN3A3
CA4 CAMP CBLL1 CCDC167 CCDC25 CCDC88C CCL22 CCNJ CD164 CD1D CD83 CDC50A CEP152 CEP70 CHCHD10 CHDH CIRBP CIRSR CKAP2 CLEC2D CLYBL CNMD CNTNAP1 COG4 COL5A1
COL9A2 COPG1 CPOX CUL7 CWC22 CXCR3 CXCR4 CYP1B1 CYP2J2 DDHD1 DDRGK1 DDX41 DPM2 DPP9 DUSP5 E2F1 EAPP ECI2 EGR3 EHBP1L1 ELF2 ERGIC1 ERLIN2 ERP27 ETS1
EXOSC1 FAM162A FBXW9 FCMR FCRL2 FDPS FFAR2 FMNL3 FOS FOXM1 FSCN1 FUT4 FUT8 GABARAPL2 GABPB1 GADD45B GATAD1 GATAD2A GCDH GCNA GIPC1 GLDC GNAI2 GNAS GOLIM4
GPR18 GPR65 GRN GZMB GZMH HCFC1 HIVEP1 HIVEP3 HK2 HLA-DPB2 HMGB2 HNRNPA1P10 ID2 IGLL1 ING4 INPP5D INTS1 ITPR3 JAM2 JUND KAT6B KATNIP KBTBD7 KCTD11 KIAA0232
KIAA0319L KLC1 KLF2 KLHL13 KTN1 LAMTOR2 LCP1 LGALS2 LMAN2 LRIG1 LRRC45 LTB LTBP4 MAP7D3 MEGF8 MIDEAS MKNK1 MPP1 MRM2 MRPL33 MRPS2 MT1F MYBBP1A MYO1B MYOM2
NAALADL1 NAP1L4 NCF1C NCOR2 NEK2 NHP2 NIM1K NNT NR4A2 NSMCE3 NT5DC1 NUCLEOLIN NXT2 OSGEP OXCT1 PABPN1 PACS1 PAFAH1B3 PARD6G PARM1 PCM1 PDE4B PDGFRB PFKFB4 PFKL
PGRMC2 PHB2 PHGDH PIGO PIGR PIGT PIGV PITPNM1 PMAIP1 PMEL PNN PRDM1 PRELID3B PRF1 PRL PRR7 PRSS45P PSIP1 PSMB6 PSMB8 PTGR1 PTMS PTPRK R3HDM1 RAB30
RAB5A RAB6A RAB8A RAD51C RANBP10 RERE RFC1 RGS1 RGS12 RGS2 RIMKLB RIPK3 RIPOR1 RNASE6 RNF113A RNF4 RPL13P5 RPL23 RPL8 RPS24 RTL8A SCAND1 SDC4 SEL1L3 SGK1
SH2B1 SH3BP1 SLC18B1 SLC25A10 SLC8A3 SMNDC1 SNHG11 SREK1 SRM SRRM2 SRSF3 STK25 SYNCRIP SYNE2 SYVN1 TBC1D10A TENT5C TES TGIF1 TGM2 THUMPD3 TMED1 TMEM106C TMEM123 TMEM263
TMEM91 TNFAIP2 TNFRSF17 TNFSF11 TNIK TP63 TPD52L1 TRAPPC3 TRIB1 TRIM6 TRIP11 TTC1 TTLL12 TWF2 TXNDC9 TXNIP UBE2E2 USP8 VPS25 WDR81 WHAMM WIPF1 WNT5B ZC3H8 ZDBF2
ZNF236 ZNF318 ZNF395 ZNF432 ZNF484 ZNF552 ZNF697 ZNF713
